Organism: Homo sapiens
Source: Enrichr library LINCS L1000 Chem Pert
Set type: genes differentially expressed after treatment with a drug or compound
Resource: https://clue.io/

Up-regulated or higher (55):
AARS1, ASNS, ATP11B, ATP2B4, BCAT1, CARS1, CBS, CD55, CHAC1, CHRDL1, CSPG4, CTH, DDIT4, DDX3Y, DPT, DSC1, DSG2, EIF2S2, ELOVL4, FAM3C, FGFR3, FLG, GARS1, GCH1, GPX2,
GYG1, HOPX, IARS1, INPP5F, ISG15, ITIH5, KLF2, KLF4, KLF9, LAMC1, LMO4, MAP2K5, MARS1, PAWR, PCK2, PDZD2, PFKL, PHGDH, PLA2G2A, PMAIP1, PSAT1, S100A7, SARS1, SLC39A14, SST,
SYNGR3, TRIB3, TUFT1, WARS1, YARS1

Down-regulated or lower (25):
- CCP110 (centriolar coiled-coil protein 110)
- LSM5 (LSM5 homolog, U6 small nuclear RNA and mRNA degradation associated)
- CCN1 (cellular communication network factor 1)
- PFKFB3 (6-phosphofructo-2-kinase/fructose-2,6-biphosphatase 3)
- RNASET2 (ribonuclease T2)
- GABRP (gamma-aminobutyric acid type A receptor subunit pi)
- LXN (latexin)
- MT1X (metallothionein 1X)
- CXCR4 (C-X-C motif chemokine receptor 4)
- BNIP3 (BCL2 interacting protein 3)
- HOXC6 (homeobox C6)
- DKK1 (dickkopf Wnt signaling pathway inhibitor 1)
- TMEM158 (transmembrane protein 158)
- VAV3 (vav guanine nucleotide exchange factor 3)
- CHGB (chromogranin B)
- CD24 (CD24 molecule)
- LY86 (lymphocyte antigen 86)
- SAP30 (Sin3A associated protein 30)
- GLUL (glutamate-ammonia ligase)
- MGP (matrix Gla protein)
- KRT19 (keratin 19)
- NR2F1 (nuclear receptor subfamily 2 group F member 1)
- TFPI (tissue factor pathway inhibitor)
- ESR1 (estrogen receptor 1)
- TENT5A (terminal nucleotidyltransferase 5A)

Set: LJP005 PC3 24H-PD-184352-10
